Gene list: BRD-K36007650_-666_HT29_6.0_h_10.0_um
Species: Homo sapiens
Database: Harmonizome dataset LINCS L1000 CMAP Signatures of Differentially Expressed Genes for Small Molecules
Set type: small molecule perturbation
Association: gene-small molecule associations by differential expression of gene following small molecule perturbation
Measurement: gene expression by L1000 assay

Increased expression (96):
- 1060P11.3
- AARS1 (alanyl-tRNA synthetase 1)
- ABAT (4-aminobutyrate aminotransferase)
- ACSL3 (acyl-CoA synthetase long chain family member 3)
- ARMCX3 (armadillo repeat containing X-linked 3)
- ASNS (asparagine synthetase (glutamine-hydrolyzing))
- ATF3 (activating transcription factor 3)
- ATF4 (activating transcription factor 4)
- BAG3 (BAG cochaperone 3)
- BUD31 (BUD31 spliceosome associated protein)
- C5AR1 (complement C5a receptor 1)
- CARS1 (cysteinyl-tRNA synthetase 1)
- CBS (cystathionine beta-synthase)
- CD55 (CD55 molecule (Cromer blood group))
- CDKN1A (cyclin dependent kinase inhibitor 1A)
- COL11A1 (collagen type XI alpha 1 chain)
- COL1A1 (collagen type I alpha 1 chain)
- CXCL13 (C-X-C motif chemokine ligand 13)
- DCN (decorin)
- DDIT3 (DNA damage inducible transcript 3)
- DDIT4 (DNA damage inducible transcript 4)
- DLK1 (delta like non-canonical Notch ligand 1)
- DNAJB2 (DnaJ heat shock protein family (Hsp40) member B2)
- DNAJB4 (DnaJ heat shock protein family (Hsp40) member B4)
- DNAJB9 (DnaJ heat shock protein family (Hsp40) member B9)
- DUSP1 (dual specificity phosphatase 1)
- EGFR (epidermal growth factor receptor)
- EGR1 (early growth response 1)
- EPRS1 (glutamyl-prolyl-tRNA synthetase 1)
- EZR (ezrin)
- FHL2 (four and a half LIM domains 2)
- FOSL1 (FOS like 1, AP-1 transcription factor subunit)
- GABPB1 (GA binding protein transcription factor subunit beta 1)
- GARS1 (glycyl-tRNA synthetase 1)
- GPRC5A (G protein-coupled receptor class C group 5 member A)
- GSTA1 (glutathione S-transferase alpha 1)
- HBEGF (heparin binding EGF like growth factor)
- HERPUD1 (homocysteine inducible ER protein with ubiquitin like domain 1)
- HSPA13 (heat shock protein family A (Hsp70) member 13)
- HSPA1A (heat shock protein family A (Hsp70) member 1A)
- HSPA5 (heat shock protein family A (Hsp70) member 5)
- HSPA6 (heat shock protein family A (Hsp70) member 6)
- HSPB1 (heat shock protein family B (small) member 1)
- HSPD1 (heat shock protein family D (Hsp60) member 1)
- HSPH1 (heat shock protein family H (Hsp110) member 1)
- IFI27 (interferon alpha inducible protein 27)
- IFI6 (interferon alpha inducible protein 6)
- IFRD1 (interferon related developmental regulator 1)
- IGHD (immunoglobulin heavy constant delta)
- IGKV1-5 (immunoglobulin kappa variable 1-5)
- IGKV4-1 (immunoglobulin kappa variable 4-1)
- IGLJ3 (immunoglobulin lambda joining 3)
- IGLV3-19 (immunoglobulin lambda variable 3-19)
- IL6ST (interleukin 6 cytokine family signal transducer)
- IRS2 (insulin receptor substrate 2)
- JMJD6 (jumonji domain containing 6, arginine demethylase and lysine hydroxylase)
- JUN (Jun proto-oncogene, AP-1 transcription factor subunit)
- JUND (JunD proto-oncogene, AP-1 transcription factor subunit)
- KLF9 (KLF transcription factor 9)
- LDLR (low density lipoprotein receptor)
- MAFF (MAF bZIP transcription factor F)
- MAP1LC3B (microtubule associated protein 1 light chain 3 beta)
- MARCHF6 (membrane associated ring-CH-type finger 6)
- MARS1 (methionyl-tRNA synthetase 1)
- MBNL2 (muscleblind like splicing regulator 2)
- MCL1 (MCL1 apoptosis regulator, BCL2 family member)
- MIR22HG (MIR22 host gene)
- MLF1 (myeloid leukemia factor 1)
- MT1E (metallothionein 1E)
- NFIL3 (nuclear factor, interleukin 3 regulated)
- NPC1 (NPC intracellular cholesterol transporter 1)
- NR4A1 (nuclear receptor subfamily 4 group A member 1)
- NR4A2 (nuclear receptor subfamily 4 group A member 2)
- NR4A3 (nuclear receptor subfamily 4 group A member 3)
- NRIP1 (nuclear receptor interacting protein 1)
- P4HA2 (prolyl 4-hydroxylase subunit alpha 2)
- PAPSS2 (3'-phosphoadenosine 5'-phosphosulfate synthase 2)
- PER1 (period circadian regulator 1)
- PHLDA1 (pleckstrin homology like domain family A member 1)
- PMAIP1 (phorbol-12-myristate-13-acetate-induced protein 1)
- PPP1R15A (protein phosphatase 1 regulatory subunit 15A)
- RELB (RELB proto-oncogene, NF-kB subunit)
- RGS1 (regulator of G protein signaling 1)
- RHOB (ras homolog family member B)
- RIOK3 (RIO kinase 3)
- SERP1 (stress associated endoplasmic reticulum protein 1)
- SERPINH1 (serpin family H member 1)
- SH3TC1 (SH3 domain and tetratricopeptide repeats 1)
- SLC3A2 (solute carrier family 3 member 2)
- SLC7A11 (solute carrier family 7 member 11)
- STAR (steroidogenic acute regulatory protein)
- TARS1 (threonyl-tRNA synthetase 1)
- THBS1 (thrombospondin 1)
- TRIB3 (tribbles pseudokinase 3)
- TSC22D3 (TSC22 domain family member 3)
- XBP1 (X-box binding protein 1)

Decreased expression (28):
- CCL4 (C-C motif chemokine ligand 4)
- PDZRN3 (PDZ domain containing ring finger 3)
- MREG (melanoregulin)
- TMEM109 (transmembrane protein 109)
- CCNF (cyclin F)
- NRGN (neurogranin)
- CA12 (carbonic anhydrase 12)
- CCNA2 (cyclin A2)
- SPRR1A (small proline rich protein 1A)
- KCNMA1 (potassium calcium-activated channel subfamily M alpha 1)
- CXCL9 (C-X-C motif chemokine ligand 9)
- S100A8 (S100 calcium binding protein A8)
- CLIC3 (CLIC family member 3)
- WDTC1 (WD and tetratricopeptide repeats 1)
- KIF20A (kinesin family member 20A)
- DACH1 (dachshund family transcription factor 1)
- NRN1 (neuritin 1)
- RAB25 (RAB25, member RAS oncogene family)
- FBLN1 (fibulin 1)
- TARBP1 (tRNA guanosine 2 -O-methyltransferase TARBP1)
- ENC1 (ectodermal-neural cortex 1)
- KANK1 (KN motif and ankyrin repeat domains 1)
- PODXL (podocalyxin like)
- GATA2 (GATA binding protein 2)
- AQP3 (aquaporin 3 (Gill blood group))
- PLPP3 (phospholipid phosphatase 3)
- STC1 (stanniocalcin 1)
- MYH11 (myosin heavy chain 11)
